# Effect Angptl3 Mab Ldlr-Deficient GSE143726 1

Organism: Mus musculus
Source: Enrichr library RNAseq Automatic GEO Signatures Mouse
Set type: genes differentially expressed between conditions of a GEO RNA-seq study

Up-regulated or higher (250):
Top1mt, Mtss2, Sema3c, Tbx2, Rbbp5, Crb3, Nip7, Speg, Gucy1b1, Mpg, Mlh1, Zdhhc9, Rundc3a, Septin1, Paqr3, Cln8, Usp37, Serpina3f, Snrpn, Slc25a51, Mettl8, Aven, Stat1, Alkbh3, Xrcc1,
Atp2b2, Col6a1, Prkaca, Mttp, Ube2e2, Ttll3, Tet2, Alg1, Uba5, Aplf, Loxl1, Snx19, Camk2d, BC106179, Pim3, Mzf1, Gm12070, Slc3a2, St7, Adgrg1, Gm20458, Acmsd, Commd7, Cd300ld, Chd4,
Tulp3, Rpl34, Lamb1, Wdr83os, Csf2rb, Elp6, Fundc1, Zfp629, Ralgapb, Mettl22, Akip1, Bri3, Adh6-ps1, RP23-79K4.4, Ndufa8, Zfp607a, Cd209c, Pgap2, Gm6166, Gm38393, Dynlt2b, Ythdc2, Cdk5rap2, Slc37a4, Rflnb,
Trib2, Evc, Ttc38, B3gat2, Syngap1, Serpinh1, Tbrg4, Gm6158, Tmem109, Tshz2, Zfp955b, Podn, Atl2, Prmt7, Safb, Zfp493, Ttyh2, Cfap43, Mcur1, Cyp2d40, Rps6ka1, Orc6, Bag5, Etnppl, Nf2,
Synrg, Selenon, Zzz3, Tmem266, Gm12693, Smyd3, Slc2a4rg-ps, Frey1, Manba, Tor3a, Spp1, Gm14648, Abcc5, GM10719, Arhgdia, Fbl, Rsu1, Eif2b5, Ptgr1, Slbp, Gm45234, Tcirg1, Osbpl8, Pdzd2, Dnajc9,
Ciita, Igbp1, Telo2, Gstcd, Adh7, Ptgis, Gm13690, mt-Nd4l, Foxo1, Ccr2, Rnd2, Abcc1, Psmb9, Fam241a, Olig1, Ribc1, Gm21981, Lilrb4b, Rad1, Trim47, S1pr3, Tmsb10, Bin2, Mycl, Maged2,
Zcwpw1, Ehd1, Mbd5, Zswim9, Gm28042, Gm11839, Sap25, Spef1, Uck1, Mrpl3, Tomm40, Tmie, Fh1, Flnb, Prps2, Eif3g, Dhdds, Dnaaf5, Cyb5r3, Ovca2, Ap1ar, Trappc6a, Ephb2, Extl3, Nr1i2,
Smarce1, Gm4332, Sack1c, Arpc3, Slc68a1, Snu13, S2bpcox16, Islr, Btbd10, Fundc2, Slc12a5, Mrps31, Ramp2, Akap13, Psmf1, Smpd2, Gm14416, Ccdc86, Rtl8b, Sap18, Angptl4, Zswim5, Phactr1, Slc46a1, Gm38303,
Eif4e, Nelfa, Rad54l2, Donson, Edem2, Syt1, Pigt, Ap2a1, Aimp1, Slc25a15, Cenpt, Akr1b10, Pla2g12a, Rec114, Eftud2, Ly6m, Gmip, Odf2l, Gm11847, Nme6, Mrpl53, Fus, Cisd2, Rfc1, Celsr1,
Camk2b, Cd4, Megf8, Ankrd46, Nid2, Rrm1, Cavin2, Gm29667, Gapdh-ps16, Ttll1, Slc25a22, Tpd52l1, Etaa1, Pspc1, Tkt, Shfl, Mier2, Psmg4, Spc25, Spry1, Nabp2, Cbx1, Stau2, Ing4, Apex2

Down-regulated or lower (250):
Afmid, Ntn4, Cd300lb, Serinc2, Taf5l, Rock1, Mettl21a, Rab20, Rc3h1, Gm9797, Ephx2, Ugt3a1, Cep85, Tbcb, Cflar, C5ar2, Marchf3, Sytl1, Pclaf, Spag9, Adrm1b, 2810459M11Rik, Gm12411, Dact1, Sarnp,
Styx-ps, Gm10288, Xkr9, Ttbk2, Slc35c1, Hspa5, Anxa4, Skint8, Uqcrq, Gm11955, Lemd3, Zfp346, Zfp229, Gpsm3, Ddx52, Dnajb9, Poldip3, Retsat, Fam98c, Zbtb37, Tcea1, Map1lc3a, Slc9a8, Zfp979, Zfp992,
Apob, Rnf113a2, Rnf139, Slc38a7, Vnn1, Acat1, Psma3, Gm6767, Zfp862-ps, Piga, Psmd12, Selenos, Mtmr4, Sstr2, Zfp9, Ifnar1, Nt5c3, Pkp2, Dcp1a, Dhrs4, Chpf2, Hmgn2, Mettl3, Tnfaip8l1, Slc6a16,
Mup-ps20, Slc16a12, Crtc2, Gm20768, Fgf1, Golga3, Mthfs, Kansl1l, Impact, Zcchc7, Dcdc2b, Dync2h1, Cd22, Pdia4, Iars2, Hsd3b2, Foxn2, Cfb, Ttll4, Asah2, 2900026A02Rik, Hmgcl, Zkscan3, Mgrn1, Bpgm,
Ctdp1, Pkdrej, Spry2, Mc1r, Cpne2, Paqr7, Cfhr3, Cyp4a31, Cebpz, Ubb, Polr2i, Chchd10, Fbxl15, Pbx1, Psma4, Bhlhe41, Myo18a, Galnt18, RP23-220F20.2, Zfp933, Cep131, Cyp20a1, Tom1l1, Rubcn, Ncan,
Zscan2, Cdk4, Dars2, Dync1li2, Atn1, Lmbrd2, Ttll13, Gm4952, Sap18b, Plekha6, Fam13a, Tcea3, Rps12-ps4, Sel1l, Zbtb7b, Pxn, Cry2, Fam184a, Ficd, Tbk1, Arhgap12, Decr1, Capn15, Gjb2, Spopl,
Dusp12, Rnf115, Rnf43, Cdc50b, Polr3a, Rab11fip4, Gm10076, Itpr2, Lrif1, Zfp982, Tpgs1, Eif2ak3, Klhl9, Acad11, Acadl, Zfp719, Cog3, Mga, Smad6, Osgin1, Sp3, Cyp4a14, Gm20257, Adarb1, Arhgef6,
Acadvl, Acaa1a, Samd4b, Sp4, Lims2, Atf6, Tspo, Acadm, Sertad2, Mtfr1l, Adgrv1, Slc27a2, Erlin1, Taf7, Ssc4d, Psmd1, Nfyb, Nat8f3, Nxf1, Rida, Rpl34-ps1, Psma7, Tpt1-ps3, Gm10709, Prickle2,
Med21, Hadhb, Mug5, Zfp945, Cyp4a10, Srsf5, Cyp1a1, Kif16b, Prps1l3, Rfx3, Zkscan1, Fanca, Sirt4, Tnfaip2, Tmem98, Gm12879, Smug1, Depdc7, Bcar3, 9030619P08Rik, Ldha, Sgk2, Vmn1r90, Unc93a, Zfp36l1,
Ufd1, Hadha, Eif1a, Ugt1a1, Taf1, Ehhadh, Jarid2, Cuedc2, Gm13237, Fbl-ps2, Eci1, Ythdf1, Fnip1, Cstf3, B4galt3, Etfdh, BC021891, Zfp606, Manf, Zfp953, Gm13453, Zfp747, Irf6, Psmc1, Ech1

Study: GSE143726
